Organism: Mus musculus
Source: Enrichr library Disease Perturbations from GEO
Set type: genes differentially expressed in disease samples or models against controls
Resource: http://www.ncbi.nlm.nih.gov/geo/

Up-regulated or higher (243):
Hk3, Erdr1x, Selenop, Gp2, GM19831, Atp6v0c, Lipa, Lgals1, Fabp4, Cela2a, Gm8225, C1qbp, Grn, Atp6v0d2, Pld3, Tuba4a, Tnfaip2, Gpx3, Hsp90ab1, Hnrnpu, Sgk1, Gltp, Prr13, Tubb5, Gp1ba,
Pnliprp1, Tyrobp, Gp1bb, Rnase1, Cnppd1, Srrm2, Fcgr4, Ccn2, Fabp5, Npy, Dhrs3, Camp, Slc6a9, Ctsg, Ifitm2, Prss2, Treml1, Csnk2b, Dusp1, Cela3b, Lyz1, Rps16-ps2, Sirpa, Ifitm6, Wfdc21,
Ldha, C1qa, Tal1, F13a1, Slc39a1, Gpi1, Psap, Itpripl2, Rbpms2, Ngp, Uba52, Hexa, Amdhd2, Cela1, Sat1, Lilrb4a, Pglyrp1, Cybb, Prdx5, Neat1, Ear12, Vat1, Lyz2, Akr1a1, Myb,
Chil3, Mt2, Hmgn2-ps1, Igsf6, Igha, Vwf, Krt10, Hp, Klk1, Laptm5, C1qc, Klra3, Clps, Ube2o, Tgfbi, Gns, Itgax, S100a1, Nupr1, Gpr137b-ps, Tkt, Lrg1, Fermt3, Prg2, Vcam1,
BC100530, Selenow, Ltf, Ctnnb1, Ubc, Wfdc17, Ctsb, Fth1, Actg1, Atf5, Lrp1, Ctsz, Cndp2, S100a9, Vim, Ctsl, Ncf4, Cpb1, Ms4a7, Clec1b, Thbs1, Ear1, Cel, Lcn2, Gng11,
Paox, Fcer1g, Itga2b, Txn1, Tmcc2, Npl, Cd300a, Kel, Pabpn1, Olfm4, Rplp2, Ctss, Cxcr4, GM3601, Anxa3, Cd9, Rilpl2, Rragc, Lgals3bp, Dstn, Cpa1, Gyg1, Cd68, Ctrl, Ms4a3,
Stx4a, Lgals3, Lgmn, Eef1b2, Larp4b, Itgb3, Pnliprp2, S100a8, Asah1, Gm16374, Mertk, H1f2, Anxa5, Dnajc8, Nfe2, Gabarap, Alox5ap, Ctsd, Mafg, Serpine2, Ap3s1, Asns, Clec7a, Tusc1, Tcirg1,
Niban2, Hexb, Prss3b, Smpdl3a, Arhgdia, Cd177, Dmbt1, Cmip, Zg16, Slc3a2, Sycn, Pf4, Atp6v0d1, Plin2, Ctrc, Mgst1, Cstb, Gp5, Ftl1, Ppbp, Fcna, Msrb1, Mfsd12, Gpr137b, Mt1,
Npc2, Cyba, Bri3, Anxa1, Isg15, Ctrb1, Lamp1, Mgll, Mpeg1, Atf3, Reg1, Pgd, Irf7, GM19558, Cpa2, Prtn3, Mpo, Atp6ap2, Amy2a4, Hspd1, Try5, H2-T11-ps, Fpr2, Elane, Ppp1r15a,
Epx, Ear2, Fcnb, Emp3, Pim1, Pnlip, Gpnmb, F630007L15Rik, Ran, Adam8, Pdia2, Apoe, Tubb1, Apobec1, Pkm, Fnip2, Mageb16, Fcgr3

Down-regulated or lower (357):
1200015M12Rik 1700091H14Rik 2700079J08Rik 3930401B19Rik A130040M12Rik A130071D04Rik A430108E01RIK Abcb6 Abcc3 Acp1 Actr3 Adgre1 Adgre4 Ahsp Aif1 Alad Alas2 Alb Aldh1a1 Anp32b Aqp1 Arl4c Arpc3 Atp10d Atp1b3
Atp5f1d Atp5f1e Atp5mc3 Atp5me Atp5mf Atp5mk Atp5pb Atp5pd AW112010 AY036118 B2m Bank1 BC094435 Blnk Blvrb Bnip3l Bpgm Btg1 Btla C6 Ca2 Calm1 Cbfb Ccl19 Ccl21a
Ccl5 Ccnl1 Ccr6 Cd163 Cd19 Cd2 Cd22 Cd24a Cd3d Cd3e Cd3g Cd52 Cd53 Cd5l Cd72 Cd74 Cd79b Cdk1 Cdkn2d Cfp Chchd2 Clk1 Cmas Coch Coro1a
Cox6b1 Cox6c Cox7a2 Coxfa4 Csf1r Cst3 Ctse Cxcl13 Cyb5a Cytip Dazap2 Ddx5 Cr2 Dek Dgka Dhx15 Dnajc7 Dnajc9 E430024C06RIK Eef1a1 Eif3k Eif4a2 Ero1a Ets1 Fam111a
Fam117a Fam220a Fau Fcmr Fech Filip1l Fus G730007D18Rik Gimap1 Gimap3 Gimap4 Gimap8 Glrx5 Gm10221 Gm10269 Gm1070 Gm11847 Gm12191 Gm12481 Gm12508 Gm13430 Gm19579 Gm2897 Gm3373 Gm4076
Gm5805 Gm6402 GM6453 Gng10 Gpr18 Gpr65 Gpx1 Gvin1 Gzma H2-Aa H2-Ab1 H2-Ea H2-Eb1 H2-K1 H2-Oa H2ac23 H3f3a H3f5 Hagh Hba-a1 Hbb-b1 Hdac1 Hebp1 Hemgn Hmox1
Hnrnpa3 Hpgd Hsp90b1 Hvcn1 Ifi204 Ifi211 Ifi27l2a Ifi30 Ifi47 Ighg3 Ighm Igkv6-15 Igkv6-23 Igkv6-25 Igkv8-30 Iglc2 Iglc3 Iglv1 Il27ra Il2rg Il4i1b Irf1 Isca1 Iscu Isg20
Itgb7 Jchain Klf2 Laptm4a Lbr LHFP Limd2 LOC100039111 LOC100048552 LOC100503721 LOC381765 LOC433053 LOC630855 LOC665506 Lsp1 Ltb Luc7l3 Ly6a Ly86 Malat1 Man1a Marchf2 Marchf8 Marco Mbnl1
Mdh1 Mfge8 Mgst3 Mki67 Mkrn1 Mndal Mrc1 Ms4a1 Ms4a4b Ms4a6b Mup7 Myl12b Myl6 Mylip Mzb1 Naca Nap1l1 Ndufa1 Ndufa6 Ndufb9 Nfkbia Oaz1 Oaz1-ps Pabpc1 Paip2
Pcna Pdcd4 Pfn1 Picalm Plaat3 Plbd1 Pld4 Polr2l Pou2af1 Ppia Ppib Ppp1ca Ppp1cb Prdx2 Prkcb Prmt1 Psg28 Psma4 Psma5 Psmb9 Psme1 Psme2 Ptma Ptp4a3 Ptpn6
Ptprc Ptprcap Ranbp1 Rnf145 Rpl11 Rpl12 Rpl13 Rpl13a Rpl17 Rpl17-ps10 Rpl18 Rpl18a Rpl19 Rpl21 Rpl22 Rpl22l1 Rpl23a Rpl26 Rpl27 Rpl27a Rpl3 Rpl31-ps12 Rpl32 Rpl34 Rpl36
Rpl36al Rpl36a Rpl37rt Rpl38 Rpl39 Rpl39-ps1 Rpl6 Rpl7 Rps11 Rps12 Rps13 Rps14 Rps15 Rps15a Rps15a-ps6 Rps20 Rps21 Rps23 Rps24 Rps25 Rps27a Rps27l Rps27rt Rps28 Rps29 Rps3a1
Rps4x Rps6-ps2 Rps6-ps4 Rps7 Rrm2 S1pr1 Samd9l Sash3 Scd1 Sec61g Selenok Sell Serpina1a Shisa5 Slbp Gda Slc38a5 Slc40a1 Slc4a1 Smc6 Snca Snrpe Snrpg Snx2 Spib
Spta1 Srgn Srsf5 Stk17b Stx16 Sub1 Tcra Tgtp1 Thy1 Timd4 Tma7 Tmem14c Tmem176b Tmsb10 Tmsb4x Tnfrsf13c Tox2 Tpt1 Trav9d-3 Treml4 Trf Trim10 Tspan13 Tuba1a Tuba1b
Txndc5 U2af1 Ubac1 Uqcrh Ybx3 Zfp36l1

Gene list: Niemann-Pick Type C DOID-14504 mouse GSE39621 sample 495
Study: GSE39621
